# Type 1 diabetes mellitus C0011854 mouse GSE11 sample 173

Organism: Mus musculus
Source: Enrichr library Disease Perturbations from GEO
Set type: genes differentially expressed in disease samples or models against controls
Resource: http://www.ncbi.nlm.nih.gov/geo/

Up-regulated or higher (279):
1600025M17Rik, 2310010J17Rik, 9030411K21Rik, A330001L22Rik, A430005L14Rik, AA986891, Abcb10, Abcb4, Abt1, Acp5, Actr5, Ahnak2, Ahsp, AI662501, Akr1b1, Alad, Aldh6a1, Amy1, Amy2a5, Anp32b, Aox4, Ap1m1, Apoc2, Aqp1, Arhgap45,
Arl2bp, Arrdc2, Asns, Atf4, Atp1b1, Atp2c2, Atp5f1b, Atp5if1, Atxn7l2, BC100451, Bcas2, Bex1, Bgn, Birc5, Bricd5, Ca2, Cactin, Cadm1, Ccl19, Ccn2, Ccna2, Ccnb2, Ccnd3-ps, Ccni, Cd24a,
Cd300lg, Cd3d, Cd40, Cd82, Cd99l2, Cdca8, Cdk1, Cdkn2c, Cdkn2d, Cel, Cela1, Cela2a, Ces1c, Ces2g, Cfap119, Chchd7, Col9a2, Cpeb3, Creg1, Csnk1g2, Ctla2a, Ctns, Ctsd, Ctse, Cuzd1,
Cxcl12, Cyb5rl, Cygb, D16Ium29e, D16Ium30e, D1Ertd259e, Dcun1d4, Ddit4, Dhcr24, Dhfr, Dmbt1, Dmtn, Dnajb4, Dppa1, Dusp1, DXErtd11e, E2f8, Eef1b2, Eef1d, Emp1, Enpp4, Entpd6, Epb41, Epn2, Erg28,
Erh, Ermap, Etfrf1, Fam117a, Fam241b, Fech, Fgf15, Fhdc1, Gas6, Gga1, Gja1, Glo1, Gltpd2, Gm11517, GM19558, Gm2a, Gm6551, Gm9970, Gpx1, Gstm5, H1f9, H3c3, Hagh, Hbb-b1, Hdac11,
Hemgn, Hmbs, Hmgb1, Hmgb3, Hoxb5, Htr5a, Dap, Igfbp5, Igh-Sa1, Ighm, Igk-V28, Inafm2, Inppl1, Irs2, Itm2c, Ivl, Josd2, Kcnc3, Kcp, Klf1, Krt10, Krt71, Lbr, Lck, Lilrb4a,
LOC100036540, LOC665506, Lrpap1, Map2k3, Marchf6, Mcm5, Mcm7, Mfsd2a, Mfsd2b, Mgst3, Mki67, Mkks, Mrpl11, Mrrf, Msx1, Mt3, Mtcl2, Naca, Nasp, NAT6, Ncor2, Ndufa1, Ndufv1, Nme3, Nol10,
Nt5c3, Nupr1, Odc1, Os9, Osbpl6, Pcna, Pcnt, Pdzk1ip1, Pigq, Pira1, Plin5, Plxnb1, Pnliprp2, Polg, Ppbp, Ppp1r15a, Prdx3, Prg2, Prkar2b, Prol1, Prorsd1, Pros1, Prss2, Rasl11b, Reg1,
Reg2, Reg4, Rflnb, Rhag, Rin1, Rnase1, Rnf14, Ropn1l, Rpl13, Rpl34, Rpl41, Rps29, Rrm1, Rrm2, S100a13, S100a9, Scmh1, Scoc, Sec61g, Selp, Sema3c, Sema4a, Sfxn2, Sgk1, Shf,
Siah2, Mup1, Slc25a37, Slc25a40, Slc38a5, Slc4a1, Slc7a5, Smco2, Smim24, Sorcs2, Sox12, Sox9, Spg11, Spink1, Sptb, Srsf7, St6galnac2, Stard10, Stx2, Sugp2, Surf4, Sycn, Tal1, Taldo1, Tcp1,
Tecta, Tff2, Tfrc, Tgfbi, Timeless, Tkfc, Tmcc2, Tmem132e, Tmem50a, Tmem97, Tspan33, Tsr3, Tstd3, Tuba4a, Tubb3, Uap1, Ubac1, Ube2c, Uqcc5, Uros, Vcam1, Vtn, Wbscr25, Xpo7, Ybx1,
Zbtb41, Zdhhc8, Zfp536, Zfp629

Down-regulated or lower (321):
4921524J17Rik 5430406J06Rik 9630023C09Rik A530030E21Rik A630038E17Rik AA408396 Aanat Ada Adam15 Adcy6 Adra2b Ahnak Alas1 Anxa6 Apoa4 Apobec3 Apol7c Aqp7 Araf Arap1 Arhgdib Arpc2 Ascc2 Tat Atp5pf
AU021092 AW112010 Axl Bank1 BC005624 BC021785 Blk Bnip1 Bpgm C78704 Camta2 Ccdc97 Ccl21a Ccl21b Ccl5 Ccnd1 Cd164 Cd1d1 Cd37 Cd44 Cd52 Cd72 Cd74 Cd79b Cd99
Cdc42ep4 Cdk11b Cdk18 Cdk5rap2 Ceacam1 Cep192 Chd4 Chmp2b Chp1 Chpf Cisd3 Clcn7 Clic5 Clptm1 Clu Cndp2 Cnn3 Cntnap2 Coro1b Coro2b Cox8a Cpne1 Cpt1a Csf2rb Ctsc
Ctsh Ctso Cttnbp2nl Cxcr4 Cytip D2Wsu85e Dcaf4 Dct Ddx4 Dhrsx Dmwd Dnase1l3 Doc2a Dock2 Dtnbp1 Efhd1 Eif4a1 Eif4ebp1 Epb41l2 Ephb3 Fam219aos Fcer1g Fcgr2b Fcmr Fkbp3
Fkbp8 Flcn Fscn1 Fxr2 Gadd45gip1 Gbp3 Gch1 Gfus Gimap1 Gimap3 Gimap4 Gipc1 Git1 Gm10486 Gm20559 Gm8221 Gmeb2 Gnb5 Gngt1 Gnl1 Gns Got2 Gpr12 Gpr3 Grid2
Gsr Gvin3 H1f10 H2-Ab1 H2-DMa H2-Eb1 H2-K1 H2-K2 H2-M3 H2-Ob H2-Q10 H2-Q8 H2-T10 H2-T22 H2-T23 H4c14 Hadha Hcfc1r1 Hck Hnf1b Hpgd Hpx Id2 Ifi203 Ifi209
Ifi27 Igfbp7 Igh-VX24 Igkv13-84 Igkv14-111 Iigp1b Insl3 Irf5 Irf7 Irf9 Itgal Klc2 Klf2 Klhl9 Klk1b8 Krt13 Krt86 Lage3 Laptm4a Leng9 Lgals3bp Lgmn Lmna Lmnb2 LOC433053
LOC544905 Lpxn Lst1 Ly6a Ly6c2 Ly6d Ly6e Lyz2 Man1a Map4k1 Map6d1 Mapk8ip1 Mdn1 Med15 Mov10 Mpdu1 Mrps35 Ms4a1 Mtmr11 Mx2 Myf6 Myh9 Myog Nars1 Ncf1
Ndufa12 Neu2 Nfkb1 Nicol1 Nova2 Nr2c2ap Oasl2 Id3 Pafah1b3 Pde9a Pdia4 Pdlim2 Pebp1 Plac8 Pld4 Plvap Plxna3 Pnp Pou2af1 Ppa2 Pqbp1 Prap1 Prcp Prkag1 Prr12
Prrt1 Psme1 Psme2b Ptpn12 Ptpn18 Ptprcap Ptprs Pusl1 Rab2b Ralbp1 Rap1a Rarg Pan2 Relb Rfx5 Rgl1 Rgs2 Rhno1 Zfp36 Rpgrip1 Rpl18 Rpl21 Rpl3 Rps13 Rps5
S100a11 S100a6 Samd10 Samd9l Sash3 Scin Sdc3 Selenop Selenow Sell Sema4c Senp3 Septin4 Serpina3g Sfxn1 Sh3bgrl3 Siglec1 Sinhcaf Six1 Slc12a7 Slc25a20 Slc41a3 Smim14 Smim41 Snhg6
Snn Snx10 Snx2 Spib Spopl Ssty1 Stk25 Stmp1 Tac4 Tbx5 Tead3 Th Thbs1 Themis2 Tmem121 Tmem165 Tmem176a Tmem176b Tmem254 Tmem86a Tnni3 Lcp1 Trgv2 Trim12c Trim30a
Trim34a Trp53i11 Ttc7 Tysnd1 Ubb Ubl7 Ubr1 Unc93b1 Vasp Vmn2r89 Vps25 Vps4a Wbp1 Xpr1 Yeats4 Ywhae Ywhaz Zfp398 Zfp523 Zfr2 Zmynd11

Study: GSE11
